CD200
Homo sapiens, Harmonizome dataset LINCS L1000 CMAP CRISPR Knockout Consensus Signatures

CD200 molecule. The protein encoded by this gene is a type-1 membrane glycoprotein, which contains two immunoglobulin domains, and thus belongs to the immunoglobulin superfamily. Studies of the related genes in mouse and rat suggest that this gene may regulate myeloid cell activity and delivers an inhibitory signal for the macrophage lineage in diverse tissues. Multiple alternatively spliced transcript variants that encode different isoforms have been found for this gene. [provided by RefSeq, Jul 2008] (NCBI Entrez Gene Database, 4345)

Link: https://ncbi.nlm.nih.gov/gene/4345
Set type: gene perturbation
Association: gene-gene associations by differential expression of gene A following perturbation of gene B
Measurement: gene expression by L1000 assay

Increased expression (250):
SCGB2A1, SPRED2, SCGB1D2, STAT3, CXCL14, EIF5A, DNAJA3, ESR1, SRC, THBS2, EIF2S3, TAGLN2, SELENOP, HPGD, SLC39A8, TCEAL9, CGA, IFITM1, SCGB2A2, MAP7, ALPL, IFI44L, CEACAM5, TFPI, GALNT6,
IGFBP2, AQP3, DPYSL3, CASP2, LY6E, HSPB1, CXCL12, COLEC11, CYP4B1, CD200, ACOX2, SERPING1, SYBU, EMX2, AKAP8, NFATC3, CRABP1, WEE1, CFI, LCP1, IFI16, DACH1, TPM4, OLFM1, COL10A1,
HYAL1, SSBP2, DKK3, MX2, PAH, ERAP1, CP, PCSK1, IFIT1, CLIC5, C4BPA, TUBB2B, PCOLCE, ISG15, RAB25, ABCG1, TXLNA, IL20RA, BEX3, NNMT, FOLR1, EXPH5, CRIP1, RUNX1, RGS13,
DOK5, KLF6, COL3A1, HNRNPL, PER2, PON3, CYB5R2, PTPRZ1, SDC2, ENSA, DAXX, LIMCH1, PLS3, IFRD2, THY1, ADH1B, ANGPT1, APH1A, IFI6, HNMT, FBLN5, AURKB, TRIM14, BEX4, DDX21,
EEF1A2, ALDOC, TIMM22, IFI44, AGTR1, IFI27, EGR3, DCN, COMP, SLC17A5, BPHL, EIF5, DMD, GAS2, ENPP2, SPARC, ASF1B, RBBP4, ID4, CEMIP, CHI3L1, CHRNA3, GBP1, SLC67A1, MECOM,
HAL, MOXD1, LAMP3, TMSB15A, LEFTY1, SEZ6L2, PCSK6, DLX5, IFIH1, ASCL1, AUTS2, GAS1, ITGA6, TIMP3, CLDN10, SPINK2, PRKD3, TOX, BZW1, MUC16, EGLN3, HTR3A, CPS1, PLEKHA5, ESRP1,
RETREG1, MPZL2, MFAP2, SDC1, PAFAH1B3, HIP1, GLO1, USP11, LIMS1, KRT23, INA, PSMC3, SERPINB9, IFIT3, DLK1, SPINK5, IFITM3, PLAT, PXDN, KRT2, CALR, PTK2, RRS1, ILK, GAL,
PDGFRA, MCL1, VNN1, DCTPP1, SALL2, OAS1, PDZD2, QPRT, DAB2, RFTN1, IFITM2, GRHPR, BSPRY, NUTF2, BST2, NINJ2, CLNS1A, ORC1, PLEKHM1, GAMT, EIF3K, HOXB2, PCK1, GOLPH3, LDHA,
TOX3, NUP98, NEK7, SLC27A2, PBX3, LDLR, SP110, NQO2, RET, SPON1, MGLL, GPC3, ITGBL1, CDH11, IRF7, ACVR1B, CHRNA9, NEDD9, ALDH5A1, PDLIM2, DRAM1, ARSL, MX1, APLP1, MEIS1,
EPHX3, MRPL19, CACNA2D2, FMO5, PHACTR4, CALML5, SIGIRR, OAS3, POLR2I, RAPGEF5, MREG, ITIH2, CXCR4, ORM1, HOXA5, RPS14P3, OGFOD1, PDHB, MSX1, ALB, PLEKHA1, SERPINA5, FKBP5, ATP10B, SLC34A2

Decreased expression (248):
PAN2, LTF, MGP, CXCL8, NOTCH2NLA, BMP4, TENT5C, CHAC1, LEF1, OLFM4, APOD, ADO, LCN2, ASNS, RRAGA, GOLGA8A, RNPS1, CXCL1, LIPG, REG1A, G6PD, EFNB2, ZBTB18, GNA11, ATP6V1D,
TPSAB1, NAV3, CFD, PLK2, ARL4A, BPGM, H2BC12, TARP, MARCHF8, ANXA3, S100A8, JCHAIN, TACSTD2, NOTCH2, TPK1, GALC, REG3A, CREB3L2, NCF2, CENPU, RARRES1, CLGN, SERPINE2, DES, NBPF10,
ALOX5, EFHD2, POU2AF1, CDC20, RORA, SLC24A3, PILRB, S100A9, SLC19A2, ALDH1A1, KLRB1, MICAL2, ACSL1, MAGEA3, NBL1, PIEZO1, SSX1, VEGFC, DIP2C, HERPUD1, ALAS2, CCR2, MT1X, MT1E, CXCL5,
ODC1, NUDT9, GALNT1, IL6, SRRM2, SVIL, STEAP1, KYNU, OGA, CITED2, PFN2, TTN, HIP1R, HACD1, ALDH1A3, CHPT1, KCNJ16, OGFRL1, GSTM3, CDK5RAP3, ENTPD1, TGM2, SLC38A1, RPS26, AKR1C2,
SFN, FCER1G, S100A10, BAG2, MS4A3, IDI1, MAP1LC3B, IRS2, KLK2, GALNT3, OPN3, NACC2, JAG1, PTPRD, AKR1B10, TRIP12, LPAR2, LXN, DDIT3, H2BC5, CSGALNACT1, ELANE, ANKMY2, CEACAM8, ALDH3A1,
PSME4, SC5D, KRT19, ASXL2, KLHL24, IRF4, PRPF18, PLCL2, CD3D, CSTA, CLCN4, KLHL21, HMOX1, AHSP, SYNM, COLGALT2, AZU1, FKBP11, AKT3, TOP2B, YBX3, SPOCK1, PCP4, MICAL1, KLRK1,
HBD, ABAT, TNFRSF17, RIN2, H2AC6, HMGB2, BPI, SIRPA, AHNAK, MAGED1, SMURF2, SLC2A5, SMAD7, SFRP1, PEG10, XCL1, TSPAN7, CSRP3, ITGAM, G0S2, CXCL13, MYO5A, ATP8B4, NCF4, NELL2,
PRKCB, KRT15, CRISPLD2, BTG2, ABCC5, CTSG, CYP1B1, TUG1, TMEM87A, SNRNP70, PGD, PDGFC, TMEM158, CAV2, PLIN2, DMXL2, FAM117A, TLK2, LPXN, TM4SF1, TPTE, NRCAM, GYG1, POLR2A, MSMB,
SAT1, NKG7, STAM, UPP1, EMP3, SUSD6, AKR1C1, FN1, IGFBP4, BANK1, WTAP, CHST2, LY86, TMEM135, PICALM, GZMA, GPRC5B, DUSP14, MAPK8IP3, MS4A6A, SLC4A1, TBC1D31, PRSS3, UPF3A, GZMK,
CYP1A1, KLK11, GCLM, INPP4B, CLASRP, CKM, DYSF, CCND2, MAGEB2, NCAM1, GEM, SLC7A7, STK38, INSL3, KAT2B, ACTC1, ZNF12, CD70, PTPRK, RERE, PDLIM4, SPATS2L, GPR18
